# EPAS1 KD HUVEC HUMAN GSE62974 RNASEQ DOWN

Organism: Homo sapiens
Source: ChEA3 benchmark signatures
Content: genes that go down after a single transcription factor is knocked out, knocked down or overexpressed (GEO study)

Genes (272):
ABLIM1, ACADVL, ACIN1, ADAMTS1, ADCY4, ADGRA2, ADGRG6, ANLN, ARHGEF12, ARL6IP1, ARSB, ATN1, ATP11A, ATP8B2, BPNT2, BTN3A3, CALCRL, CALR, CANX, CARD8, CCL2, CCNL2, CCT4, CCT7, CD151,
CD276, CD46, CD55, CD93, CFH, CHD3, CKAP4, CLDND1, CLIC4, CLU, COL3A1, COLEC12, COPG1, CTTN, DAG1, DCHS1, DDX17, DDX39B, DDX5, DNAJB4, DNAJC10, EEF1G, EGFL7, EIF2S3, EIF3E,
EIF4A1, EIF4A2, ELK3, ENG, EPAS1, EPHB4, ERO1A, ESAM, EWSR1, FADS1, FBN1, FNBP1, FSTL1, FTH1, FURIN, GANAB, GAPDH, GASK1B, GIMAP4, GIMAP8, GJA1, GNAS, GNG11, GTF2I, H2AZ1,
HEG1, HERC2P2, HHIP, HMGB1, HNRNPA1, HNRNPA2B1, HNRNPC, HNRNPH1, HNRNPU, HSP90B1, HSPA1B, HSPA5, HSPA8, HSPB1, HSPD1, HSPH1, HTRA1, ID3, IFITM2, IL13RA1, IL33R, IL6ST, ILF3, INPPL1, ITGA5,
JAG2, JAK1, KIRREL1, LDHA, LDHB, LDLR, LENG8, LRIG3, LRRC32, LTBP3, MAN1B1, MAP3K11, MAPRE2, MBOAT7, MDK, MDM2, MGP, MKNK2, MMP1, MMP10, MMP2, MMRN1, MT-ATP6, MT-CO1, MT-CO2,
MT-CO3, MT-CYB, MT-ND1, MT-ND2, MT-ND4, MT-ND4L, MT-ND5, MT-ND6, MTATP6P1, MTRNR2L12, MTUS1, MYL6, NACA, NFE2L1, NISCH, NME4, NOL4L, NPDC1, NPM1, NRCAM, NRP1, NUDT16, NUMA1, OGT, PABPC4,
PABPN1, PAICS, PAPOLA, PCDH10, PCNA, PCYOX1, PDLIM1, PDLIM5, PECAM1, PEDS1, PFN2, PGGHG, PIEZO1, PLTP, PLXND1, POLR2A, POSTN, PPIA, PPP1R16B, PPY, PRCP, PRRC2A, PTDSS1, PTGFRN, PTGS1,
PTGS2, PTMA, PXDN, RAB13, RALGAPA2, RBBP7, RBMS1, RGPD5, RGS5, RHOJ, RIPOR1, RNF10, RPL10A, RPL12, RPL13A, RPL14, RPL15, RPL17, RPL18A, RPL21, RPL22, RPL23, RPL23A, RPL26, RPL28,
RPL3, RPL31, RPL32, RPL37, RPL37A, RPL39, RPL41, RPL8, RPLP0, RPLP1, RPS17, RPS18, RPS2, RPS25, RPS2P5, RPS6, RPS8, RRM2, SARAF, SCARA3, SELENON, SERPINH1, SHC1, SHISA5, SLC16A1,
SLC22A5, SMC4, SNRNP70, SOCS3, SOD2, SPTBN5, SRPX, SRRM2, ST6GAL1, STAB1, STIP1, STOM, SULF1, SUN1, TAGLN2, TAPBP, TCP1, TEK, TFPI, TFPI2, TGFBR2, TGM2, TGOLN2, TIMP2, TLE5,
TMEM123, TMEM132A, TMSB10, TMSB4X, TNFRSF10B, TNFSF10, TOP2A, TPI1, TPM2, TRAF7, TRAM1, TTYH3, TXNIP, UBB, UCHL1, USP22, VIM, WARS1, XPO1, YBX3, ZMIZ2, ZNF117
